Set: flunixin-4273
Species: Homo sapiens
Database: Harmonizome dataset CMAP Signatures of Differentially Expressed Genes for Small Molecules
Set type: small molecule perturbation
Association: gene-small molecule associations by differential expression of gene following small molecule perturbation
Measurement: gene expression by microarray

Increased expression (100):
HHAT, RAB6B, RGS16, SPTBN5, GREB1L, NIPAL2, PLEK, ATP10A, CYP2E1, FAM174B, GRK4, PCDHGA11, DLX2, NLE1, MAPK8IP1, TULP2, SPAM1, PRPH2, SPINK5, TLR4, SLC9A2, LIME1, FRMD8, SLC11A1, DNAI2,
CRYGC, ALDOB, LIPE, AMPD1, TM4SF20, LRP1, FBXW10B, GC, CST4, NTRK1, CHST4, ZNF117, SULT1E1, IL33R, AOC3, ZFPL1, RGS12, CABIN1, CCL8, CRTC1, PRKACA, DCAF15, PMP2, MCF2L, THBS1,
KRTAP5-9, MUC3A, HPS1, CACNB1, YBX2, SEC14L4, CD22, HCRTR2, GJA4, SERPINB13, SCN10A, TBL1Y, MLN, ZNF609, IRF4, TRIM3, FLT3, PDGFRA, FGF6, CHD2, STAT6, PXN, FSCN3, IL2, SLC7A9,
PTGDS, SCD, ADORA1, CADM1, PTGER3, CD6, PTGIS, PLPBP, SORBS3, EPN1, GPR20, ARTN, SSX1, OBSCN, MAPRE3, HTR7, ZXDB, COX6A2, CORO2B, ADAP1, LMOD1, CD40, FLJ11710, OPN1SW, ARHGEF17

Decreased expression (99):
ABI3BP, AEN, AGPAT3, ANKFY1, ARSJ, ASB7, CCNJL, CCZ1B, CEP295, CERT1, CFAP44, COA7, CPAP, CRISPLD2, CSRNP3, CWF19L1, CXCL6, CYP20A1, DCBLD2, DDX60, DLL3, DNAJC3, DSC2, EIF2S3, EIF5A2,
ENTPD5, FAM204A, FBXW7, GALNT14, GATC, GINS4, GLTP, GSTCD, GUSBP3, H1-3, H1-4, H4C3, HNRNPUL2, HOXC4, IFI44L, IFI6, IFT22, IL33, KCNJ2, KIFC1, KMT5A, LSM14B, MFSD6, MGAT4A, MGC12488,
MIS18BP1, MTERF4, NFKBIL1, OSMR, PBLD, PDP1, PHF14, PLA2G12A, PLCD1, PMCH, PPP1R9A, PRELID3A, PRKAB2, RASSF1, RASSF8, RBBP5, RFX7, RNF125, RPS14P3, RSRC1, SCUBE3, SLC31A1, SMAD5, SMG1, SPATS2,
SPIDR, SPIN1, SSR3, STT3A, SUZ12P1, TAF15, TANC2, TM6SF1, TMEM209, TMOD3, TRAF6, UBXN8, USP27X, WWC2, ZBED1, ZBTB24, ZC3H12A, ZFP69B, ZNF264, ZNF468, ZNF492, ZNF529, ZNF652, ZNF667
